Organism: Homo sapiens
Source: Enrichr library Proteomics Drug Atlas 2023
Set type: proteins whose abundance changes after treatment with a compound
Resource: https://www.nature.com/articles/s41587-022-01539-0

Up-regulated or higher (144):
ACTR1B, ALKBH2, ATF3, BAG1, BRF2, CCDC174, CCDC77, CCND1, CCND3, CCNG1, CCPG1, CDC37, CDKN1A, CDKN1B, CEBPB, CIRSR, CLGN, CLK1, CLK2, CLK3, CLK4, COASY, COQ8A, CPE, DDB2,
DEPTOR, DHRS2, EIF4EBP1, ELL2, EWSR1, F5, FAAH2, FAM204A, FAS, FBXL15, FBXL8, FDXR, FIZ1, FLYWCH1, GDF15, GMCL1, GPANK1, GPT2, GTPBP2, HAX1, HINFP, HIRIP3, HMGXB4, ICAM5, IFRD1,
IP6K2, JMJD8, JUN, JUND, KAT6A, KAT6B, KDELR1, KIAA1191, KIF20A, KIF2C, KLF4, KLHL23, KMT2B, KMT5C, LAMA2, LAMA3, LMBRD1, MAN2C1, MDM2, MEGF6, MIB2, MKNK2, MSANTD3, MYH3, NAA80,
NAIF1, NFIL3, NIBAN1, NPHP3, NR1H2, NR4A2, NRP1, NUSAP1, PCIF1, PCK2, PDCD4, PHF13, PHLDA3, PHPT1, PIP, PLA2G6, PLAU, PLAUR, PLCD1, PLIN2, POLH, PRG4, PSPH, RASSF3, RBCK1,
RNASE4, SCNM1, SESN1, SESN2, SH3TC2, SIX5, SLC25A36, SLC39A7, SLFN5, SLU7, SMPD1, SNRNP48, SPATA20, SPIN1, SSNA1, ST13, STC2, SUN2, SYTL1, TAF1A, TEN1, THAP9, TMBIM6, TMUB1, TNFRSF10B,
TP53, TP53I3, TPST2, TRIB3, TRIM68, TSPYL2, TTC17, UBE2E2, UNC5B, UPP1, USP48, WHR1, ZNF121, ZNF264, ZNF33A, ZNF451, ZNF740, ZNF8, ZSWIM9

Down-regulated or lower (145):
ZKSCAN3, PLXNA3, SQSTM1, ZNF593, SEL1L3, FAT1, GANC, SYTL3, DNAAF2, AXIN2, B4GALNT1, PET100, MCL1, FAR1, AAGAB, SEC14L1, ZMYND19, KBTBD7, STMN3, ARL13B, MLPH, JAG1, DDX11, CMIP, CCDC112,
FAM193B, UBE2J2, TRIB1, CHRNA5, PCSK9, REEP3, PCLAF, PMS1, ADAM19, EVA1C, CAMK4, PAM, CPA4, TRPC4AP, AFF1, DONSON, SCARA3, TMEM131L, FEM1C, PARPBP, ZUP1, THEMIS2, ZFAND5, SQLE, CCN3,
FRRS1, FGD1, PRSS8, VCAN, HAS3, ERBB3, HNRNPA1, SH3RF2, RASSF2, SCD, DLG3, CEP55, SOX4, SH3BP4, MINDY4, NES, AZIN1, OGT, HMGCS1, SLC10A4, RTN4RL2, ANKRD52, TULP3, EXO1, ATL2,
BAIAP2, EGFL7, RIC8B, USPL1, ANKLE2, CLSTN1, MAP4K4, ANGEL1, ENC1, RHOBTB3, UBE2G2, BDNF, INTU, PPARG, REEP1, FBXO5, HMGCR, NR1D1, LTO1, MEST, FDFT1, TPM2, CBX2, TNS2, SEMA4B,
BRWD1, PRELID3B, CDCA4, CYP27B1, UBR5, ARHGEF4, TNFSF9, CHST12, DCBLD2, TMEM132A, LDLR, GRAMD1A, TSPAN9, PHLDA2, DNAJB14, RIN1, F3, AKAP12, ZNF483, VWA1, IFIH1, TTF2, ADAM21, NEU1, USP45,
ARL6IP1, TCTN2, JCAD, PDP2, LRPAP1, FMNL1, ATP8B3, FGFBP1, CLNS1A, DLG5, ARL4A, PRELID1, TYRO3, GLUL, KBTBD6, OSER1, ATXN2, FSD1L, CLIP4, HEMK1

Gene list: Silmitasertib
